Gene list: CPC006 SKMEL28 6H-retinoic acid-40.0
Species: Homo sapiens
Database: Enrichr library LINCS L1000 Chem Pert
Set type: genes differentially expressed after treatment with a drug or compound
Resource: https://clue.io/

Up-regulated or higher (71):
- KLHL26 (kelch like family member 26)
- NCR1 (natural cytotoxicity triggering receptor 1)
- MS4A12 (membrane spanning 4-domains A12)
- INTS9 (integrator complex subunit 9)
- TMEM161A (transmembrane protein 161A)
- PTK2B (protein tyrosine kinase 2 beta)
- PRNP (prion protein (Kanno blood group))
- DTNA (dystrobrevin alpha)
- KIF22 (kinesin family member 22)
- TCP10L (t-complex 10 like)
- NPBWR2 (neuropeptides B and W receptor 2)
- ETS1 (ETS proto-oncogene 1, transcription factor)
- NRG1 (neuregulin 1)
- ITGA10 (integrin subunit alpha 10)
- FPGS (folylpolyglutamate synthase)
- PRPF18 (pre-mRNA processing factor 18)
- ZWINT (ZW10 interacting kinetochore protein)
- ULK2 (unc-51 like autophagy activating kinase 2)
- NPAS2 (neuronal PAS domain protein 2)
- EPS8 (EGFR pathway substrate 8, signaling adaptor)
- IGHM (immunoglobulin heavy constant mu)
- RPA2 (replication protein A2)
- COL4A3 (collagen type IV alpha 3 chain)
- XK (X-linked Kx blood group antigen, Kell and VPS13A binding protein)
- UBR7 (ubiquitin protein ligase E3 component n-recognin 7)
- RPS6KB1 (ribosomal protein S6 kinase B1)
- ADSL (adenylosuccinate lyase)
- LDLRAP1 (low density lipoprotein receptor adaptor protein 1)
- OR10J1 (olfactory receptor family 10 subfamily J member 1)
- SFN (stratifin)
- MTA1 (metastasis associated 1)
- PUF60 (poly(U) binding splicing factor 60)
- PWP1 (PWP1 homolog, endonuclein)
- GNRHR (gonadotropin releasing hormone receptor)
- IL13RA1 (interleukin 13 receptor subunit alpha 1)
- ZNF365 (zinc finger protein 365)
- GABPB1 (GA binding protein transcription factor subunit beta 1)
- CASKIN2 (CASK interacting protein 2)
- PMP22 (peripheral myelin protein 22)
- ARHGAP12 (Rho GTPase activating protein 12)
- HAVCR1 (hepatitis A virus cellular receptor 1)
- PRY (PTPN13 like Y-linked)
- SYDE1 (synapse defective Rho GTPase activating protein 1)
- CLN3 (CLN3 lysosomal/endosomal transmembrane protein, battenin)
- GOLGA2 (golgin A2)
- PTMA (prothymosin alpha)
- EFNB2 (ephrin B2)
- KAT7 (lysine acetyltransferase 7)
- PGAM1 (phosphoglycerate mutase 1)
- RAB11FIP2 (RAB11 family interacting protein 2)
- MBNL1 (muscleblind like splicing regulator 1)
- ID4 (inhibitor of DNA binding 4)
- BIRC5 (baculoviral IAP repeat containing 5)
- ITSN1 (intersectin 1)
- CTNNAL1 (catenin alpha like 1)
- RGS9 (regulator of G protein signaling 9)
- CD81 (CD81 molecule)
- EHD1 (EH domain containing 1)
- PRG4 (proteoglycan 4)
- KHDRBS3 (KH RNA binding domain containing, signal transduction associated 3)
- COL16A1 (collagen type XVI alpha 1 chain)
- IL17RC (interleukin 17 receptor C)
- ERG (ETS transcription factor ERG)
- HUS1 (HUS1 checkpoint clamp component)
- CHAC1 (ChaC glutathione specific gamma-glutamylcyclotransferase 1)
- LHCGR (luteinizing hormone/choriogonadotropin receptor)
- TAF6 (TATA-box binding protein associated factor 6)
- EP300 (EP300 lysine acetyltransferase)
- SEC63 (SEC63 protein translocation regulator)
- KRAS (KRas proto-oncogene, GTPase)
- HSPH1 (heat shock protein family H (Hsp110) member 1)

Down-regulated or lower (68):
- ABCD1 (ATP binding cassette subfamily D member 1)
- ABCD3 (ATP binding cassette subfamily D member 3)
- ABHD2 (abhydrolase domain containing 2, acylglycerol lipase)
- ACO2 (aconitase 2)
- ACRV1 (acrosomal vesicle protein 1)
- ADM (adrenomedullin)
- ADRB2 (adrenoceptor beta 2)
- ADRB3 (adrenoceptor beta 3)
- ADSS2 (adenylosuccinate synthase 2)
- ALDOA (aldolase, fructose-bisphosphate A)
- ARF1 (ARF GTPase 1)
- ARIH2 (ariadne RBR E3 ubiquitin protein ligase 2)
- ARL6IP1 (ARL6 interacting reticulophagy regulator 1)
- ARMCX6 (armadillo repeat containing X-linked 6)
- ARMH3 (armadillo like helical domain containing 3)
- ASGR2 (asialoglycoprotein receptor 2)
- ASPH (aspartate beta-hydroxylase)
- ATP2B1 (ATPase plasma membrane Ca2+ transporting 1)
- ATP9A (ATPase phospholipid transporting 9A)
- ATXN7L1 (ataxin 7 like 1)
- BAHD1 (bromo adjacent homology domain containing 1)
- BCAP29 (B cell receptor associated protein 29)
- BEND5 (BEN domain containing 5)
- BHLHE41 (basic helix-loop-helix family member e41)
- BUB1 (BUB1 mitotic checkpoint serine/threonine kinase)
- CACNB1 (calcium voltage-gated channel auxiliary subunit beta 1)
- CACNB2 (calcium voltage-gated channel auxiliary subunit beta 2)
- CAMSAP1 (calmodulin regulated spectrin associated protein 1)
- CCL17 (C-C motif chemokine ligand 17)
- CEACAM5 (CEA cell adhesion molecule 5)
- CEP135 (centrosomal protein 135)
- CIB2 (calcium and integrin binding family member 2)
- CLTB (clathrin light chain B)
- CMAS (cytidine monophosphate N-acetylneuraminic acid synthetase)
- DCPS (decapping enzyme, scavenger)
- DENND3 (DENN domain containing 3)
- DHRS2 (dehydrogenase/reductase 2)
- DOK4 (docking protein 4)
- DUSP3 (dual specificity phosphatase 3)
- EGFR (epidermal growth factor receptor)
- ELOC (elongin C)
- EPB41L1 (erythrocyte membrane protein band 4.1 like 1)
- ERBB3 (erb-b2 receptor tyrosine kinase 3)
- FAM50A (family with sequence similarity 50 member A)
- FAM53B (family with sequence similarity 53 member B)
- FOXG1 (forkhead box G1)
- FUT9 (fucosyltransferase 9)
- GAPDH (glyceraldehyde-3-phosphate dehydrogenase)
- GNA11 (G protein subunit alpha 11)
- GYPA (glycophorin A (MNS blood group))
- H1-1 (H1.1 linker histone, cluster member)
- HDAC6 (histone deacetylase 6)
- HHEX (hematopoietically expressed homeobox)
- IDE (insulin degrading enzyme)
- IL1R1 (interleukin 1 receptor type 1)
- ITFG1 (integrin alpha FG-GAP repeat containing 1)
- KCNK5 (potassium two pore domain channel subfamily K member 5)
- LRRC15 (leucine rich repeat containing 15)
- NPR2 (natriuretic peptide receptor 2)
- NR3C1 (nuclear receptor subfamily 3 group C member 1)
- OPCML (opioid binding protein/cell adhesion molecule like)
- PAGR1 (PAXIP1 associated glutamate rich protein 1)
- RAB27A (RAB27A, member RAS oncogene family)
- SMYD3 (SET and MYND domain containing 3)
- TBC1D31 (TBC1 domain family member 31)
- TSPAN4 (tetraspanin 4)
- VEGFD (vascular endothelial growth factor D)
- WDR26 (WD repeat domain 26)
